Set: Phenytoin (sodium)_Panc 03.27
Species: Homo sapiens
Database: Harmonizome dataset Tahoe Therapeutics Tahoe 100M Perturbation Atlas
Description: Phenytoin (sodium) perturbation in Panc 03.27 cell line (Tahoe Therapeutics)
Set type: drug perturbation
Association: gene-drug perturbation associations by differential expression of gene following drug perturbation
Measurement: gene expression by RNA-seq

Increased expression (100):
LAMB3, MYO6, NDRG1, ABTB2, TRIO, PLEC, NAV2, MYH9, SAMD4A, LOC112694756, AFDN, NRIP1, HLA-C, ARHGEF28, VCL, SMAD3, EEF2, SQSTM1, RUNX1, MYO5B, ARRDC3, KIAA1671, ANO6, DYNC1H1, SHB,
LAMC2, FNIP1, ERRFI1, HNRNPH1, RACK1, FLNB, FLNA, BCAR3, HUWE1, HLA-B, TNFAIP2, HIVEP3, PTPRJ, ANKRD33B, MCL1, PPP6R3, EMP1, IRF6, ZMIZ1, TNIP1, DCBLD2, CLMN, RPL35A, BACE2, PRRC2A,
SLC35F3, HSPA8, RPS3, EIF4H, MBOAT2, EEF1A1, PCLO, FRMD6, EIF4A2, AKT3, MGAT5, TUFT1, FMNL2, SEPTIN9, OGT, NEDD4L, YEATS2, ETS1, RPL13A, RPL3, MIDEAS, EGR1, YTHDC1, EIF4B, ITGB1,
NUMA1, DSCAM, DTNA, CEP250, HERC1, SCFD1, ANO10, PDLIM5, TNFRSF10B, KDM6A, ERN1, TNKS2, G0S2, SP3, KLF7, DUSP10, LRRC23, GNAI3, CAPN2, SPTAN1, USP9X, BIRC3, ANKRD10, AHNAK2, NFAT5

Decreased expression (100):
GAPDH PTMA TMSB10 LOC102724023 LY6E KRT19 RPS6 LMO7 MUC4 B2M PABPC1 LAMA4 HMGA1 IFI27 YBX3 YWHAZ ITGA2 MYO1E MT2A POTEF OSMR S100A6 TOP2A OXSR1 TNFSF10
DLG1 CD55 FTH1 RIMKLB RPL8 WWC1 PLEKHA5 SVIL ZSWIM6 NPEPPS PARP14 UGCG F3 RPS19 TMSB4X EFNA5 TXNIP S100A10 CALM2 CD2AP NUCKS1 RPS15 IFITM1 PPDPF EPSTI1
JMJD1C FN1 RPL28 EPS8 EIF2AK2 HERC4 KDM2A ASH1L ASTN2 MX2 PHLDB2 EZR HLA-A RPLP1 CTNNB1 HSP90AA1 SMOC1 C3 PITPNC1 TPM4 PKM RPL23 LGALS3 PLOD2 UBE2H
CAV1 ALCAM SEMA3A S100A9 SERPINB1 S100A11 DSG2 ERO1A IFITM3 H1-0 TMEM123 RPS14 CASK FTL TPI1 CBX3 AKAP13 NRP1 RPS21 IFIT3 MX1 RNF213 TMOD3 GPBP1 COXFA4L3
